Organism: Homo sapiens
Source: Enrichr library LINCS L1000 Chem Pert
Set type: genes differentially expressed after treatment with a drug or compound
Resource: https://clue.io/

Up-regulated or higher (78):
- ACP1 (acid phosphatase 1)
- ADRA1A (adrenoceptor alpha 1A)
- AGRN (agrin)
- APEH (acylaminoacyl-peptide hydrolase)
- ARHGAP28 (Rho GTPase activating protein 28)
- ASB4 (ankyrin repeat and SOCS box containing 4)
- ASRGL1 (asparaginase and isoaspartyl peptidase 1)
- ATP11B (ATPase phospholipid transporting 11B (putative))
- AURKA (aurora kinase A)
- BATF (basic leucine zipper ATF-like transcription factor)
- BSPRY (B-box and SPRY domain containing)
- BTF3P11 (basic transcription factor 3 pseudogene 11)
- C1orf56 (chromosome 1 open reading frame 56)
- C5 (complement C5)
- C6orf62 (chromosome 6 open reading frame 62)
- CCDC144A (coiled-coil domain containing 144A)
- CCDC25 (coiled-coil domain containing 25)
- CCDC85B (coiled-coil domain containing 85B)
- CCL25 (C-C motif chemokine ligand 25)
- CDH3 (cadherin 3)
- CDHR1 (cadherin related family member 1)
- CENPC (centromere protein C)
- CEP135 (centrosomal protein 135)
- CFAP410 (cilia and flagella associated protein 410)
- CHST5 (carbohydrate sulfotransferase 5)
- CNTN1 (contactin 1)
- CORIN (corin, serine peptidase)
- CRTAP (cartilage associated protein)
- CTRB2 (chymotrypsinogen B2)
- CYP2W1 (cytochrome P450 family 2 subfamily W member 1)
- DBNDD1 (dysbindin domain containing 1)
- DECR2 (2,4-dienoyl-CoA reductase 2)
- DICER1 (dicer 1, ribonuclease III)
- DPY19L2P2 (DPY19L2 pseudogene 2)
- DSG2 (desmoglein 2)
- DUSP26 (dual specificity phosphatase 26)
- DVL1 (dishevelled segment polarity protein 1)
- DYRK1B (dual specificity tyrosine phosphorylation regulated kinase 1B)
- EML3 (EMAP like 3)
- ENSA (endosulfine alpha)
- EPAS1 (endothelial PAS domain protein 1)
- EPN2 (epsin 2)
- ERLIN1 (ER lipid raft associated 1)
- FRS3 (fibroblast growth factor receptor substrate 3)
- GDI2 (GDP dissociation inhibitor 2)
- GID8 (GID complex subunit 8 homolog)
- HBEGF (heparin binding EGF like growth factor)
- HCG4B (HLA complex group 4B)
- HSP90B1 (heat shock protein 90 beta family member 1)
- HSPH1 (heat shock protein family H (Hsp110) member 1)
- IGHM (immunoglobulin heavy constant mu)
- IL16 (interleukin 16)
- ITGA2B (integrin subunit alpha 2b)
- ITSN1 (intersectin 1)
- JUN (Jun proto-oncogene, AP-1 transcription factor subunit)
- MAPKAPK5-AS1 (MAPKAPK5 antisense RNA 1)
- MBNL1 (muscleblind like splicing regulator 1)
- MCOLN1 (mucolipin TRP cation channel 1)
- MELK (maternal embryonic leucine zipper kinase)
- MLEC (malectin)
- MLLT11 (MLLT11 transcription factor 7 cofactor)
- MLNR (motilin receptor)
- MNAT1 (MNAT1 component of CDK activating kinase)
- MPC2 (mitochondrial pyruvate carrier 2)
- NR0B1 (nuclear receptor subfamily 0 group B member 1)
- NR0B2 (nuclear receptor subfamily 0 group B member 2)
- NREP (neuronal regeneration related protein)
- OSER1 (oxidative stress responsive serine rich 1)
- PHGDH (phosphoglycerate dehydrogenase)
- PKP3 (plakophilin 3)
- PLS1 (plastin 1)
- POLD4 (DNA polymerase delta 4, accessory subunit)
- PTK2B (protein tyrosine kinase 2 beta)
- RPA2 (replication protein A2)
- SASH3 (SAM and SH3 domain containing 3)
- THAP11 (THAP domain containing 11)
- UBE3B (ubiquitin protein ligase E3B)
- ZNF586 (zinc finger protein 586)

Down-regulated or lower (49):
APPBP2, SESN1, PSD4, ZNF821, RAB3GAP2, CACNB1, DYRK1B, UGGT1, H2BC8, CCDC81, BDH2, PPIA, BABAM2, TAX1BP3, DTX2P1-UPK3BP1-PMS2P11, COPS7B, TNFRSF21, ECEL1, RPUSD2, AICDA, MTMR7, TMEM230, CLEC1B, ZXDB, ZXDC,
DKFZP434A062, ZNF148, COPS8, CALU, ALDOA, SQSTM1, CAPN1, ZNF862, CARMIL1, CDK10, CEP85, GCLC, CD27, ELOC, CSGALNACT2, ZNF83, POP4, NR1H2, IREB2, HS3ST1, NALF2, CDC25B, ADAMTS7, AMDHD2

Gene set: CPC004 A375 6H-geldanamycin-10.0
